Signature: TNF
Species: Homo sapiens
Database: PTMsigDB
Category: sites that change under a treatment, curated by PhosphoSitePlus

Proteins with sites that go up (19):
- ATF2 (activating transcription factor 2): T71 up; PMID 10777545, 11971971
- CHUK (component of inhibitor of nuclear factor kappa B kinase complex): S176 up; S180 up; PMID 10195894, 17975552, 21188622, 17150968, 18950704
- CREB1 (cAMP responsive element binding protein 1): S133 up; PMID 9687510, 20562110
- EGFR (epidermal growth factor receptor): S1070 up; S1071 up; T693 up; PMID 21188622, 24269888
- HSPB1 (heat shock protein family B (small) member 1): S82 up; PMID 18957207, 1730670
- IKBKB (inhibitor of nuclear factor kappa B kinase subunit beta): S181 up; S177 up; Y188 up; Y199 up; PMID 10195894, 17150968, 18950704, 18930133, 17975552, 12707358 and 1 more
- IRS1 (insulin receptor substrate 1): S312 up; S307 up; PMID 12351658, 18160431, 12409308, 18949383, 26666849
- MAP3K7 (mitogen-activated protein kinase kinase kinase 7): T187 up; PMID 15590691, 19393267, 17379600, 21188622
- MAPK1 (mitogen-activated protein kinase 1): T185 up; Y187 up; PMID 18957207, 15972258, 12409308, 17150968, 18477563, 17913704 and 4 more
- MAPK14 (mitogen-activated protein kinase 14): T180 up; Y182 up; PMID 11971971, 15972258, 12409308, 10747897, 18477563, 17438131 and 8 more
- MAPK3 (mitogen-activated protein kinase 3): T202 up; Y204 up; PMID 18957207, 12409308, 17150968, 18477563, 17913704, 18443205 and 4 more
- MAPK8 (mitogen-activated protein kinase 8): T183 up; Y185 up; PMID 11971971, 12409308, 11062067, 15755722, 17150968, 18950704 and 5 more
- MAPK9 (mitogen-activated protein kinase 9): T183 up; Y185 up; PMID 11062067, 19287004, 20566643, 26246800
- NCF1 (neutrophil cytosolic factor 1): S345 up; PMID 16778989, 23002436
- NFKB1 (nuclear factor kappa B subunit 1): S927 up; S932 up; PMID 10469655, 12482991, 11976329, 11297557
- NFKBIA (NFKB inhibitor alpha): S32 up; S36 up; PMID 12419817, 11297557, 8657102, 11350057, 12138192, 10882136 and 20 more
- RELA (RELA proto-oncogene, NF-kB subunit): S468 up; PMID 16148147, 18201972, 16046471
- RPS6KA1 (ribosomal protein S6 kinase A1): S380 up; PMID 20385620, 27053111
- TAB1 (TGF-beta activated kinase 1 (MAP3K7) binding protein 1): S423 up; T431 up; PMID 14592977, 15590691
